Organism: Mus musculus
Source: Enrichr library RNAseq Automatic GEO Signatures Mouse
Set type: genes differentially expressed between conditions of a GEO RNA-seq study

Up-regulated or higher (250):
1810055G02Rik, Acer2, Adamts1, Adamts9, Adcy1, Adm2, Adrb2, AI413582, Akr1c18, Aldoa, Anxa2, Anxa5, Apoa4, Arhgef2, Arid5a, Arl8a, Arnt2, Atf3, Atf4, Atox1, Atp6v0e, B4galt1, Bax, Bcl2l11, Bex2,
Btg1, Btg2, CAAA01093158.1, Ccdc120, Ccm2, Cd28, Cd9, Cda, Cdc34, Cdc42ep5, Cdkn1a, Cebpd, Cep170, Chd9, Cidec, Cldn14, Cnbd2, Col4a1, Crip2, Ctla2a, Ctsl, Cxcl14, Cygb, Dbn1, Dkk3,
Dusp10, Dusp5, Dusp8, Ednra, Eef1b2, Egln3, Eif1a, Eif4ebp1, Eif4ebp3, Eif6, Elapor1, Erfe, Ermp1, Ero1a, Esam, Fam124a, Fgf21, Fgf23, Fndc3b, Fosl2, Fut2b, Garin1a, Gm10076, Gm10275, Gm12918,
Gm13836, Gm14494, Gm15280, Gm15427, Gm4332, Gm5340, Gm7334, Gm7536, Gm9794, Gml, Gprc5a, Gpx3, Grhl1, Gsdmcl2, Gtf2a2, H2-D1, H2-Q7, H3f3b, Haus8, Hdc, Hilpda, Hr, Hras, Ier3, Ifngr1,
Ifrd1, Il22ra1, Impact, Impdh1, Itga2, Itga6, Itgb3, Jmjd6, Jun, Jund, Kcnj8, Klf4, Klf6, Krt18, Lcn2, Lgals3, Lrp8, Lrrc8a, Ly6d, Lyve1, Maff, Map3k6, Map4k4, Mapk13, Mapkapk2,
Marco, Mgarp, Miga1, Mmp24, Mt1, Mt2, Mthfd2, Mycn, Myl12a, Nap1l1, Nhp2, Nid1, Nphs1, Ntf3, Nudt18, Or2v1, Pakap, Pawr, Pdp1, Pkm, Plcl1, Plekha1, Plpp2, Pmm1, Pop7,
Ppp1r14b, Ppp1r15a, Prelid2, Prune1, Pvr, Rab31, Radx, Rapgef2, Rasip1, Rassf1, Reg3g, Rffl, Rgs4, Rgs5, Rhob, Rhoc, Rhoq, Rnf126, Rpl10a, Rpl10a-ps1, Rpl12, Rpl13, Rpl13a, Rpl18, Rpl18a,
Rpl23, Rpl27, Rpl27a-ps2, Rpl32, Rpl35, Rpl35rt, Rpl36a-ps2, Rpl37, Rpl37a, Rpl37rt, Rpl38, Rpl39, Rpl39-ps1, Rpl41, Rpl9, Rplp1, Rps10, Rps12, Rps12-ps3, Rps15a, Rps19, Rps20, Rps21, Rps23-ps1, Rps24,
Rps27a-ps3, Rps28, Rps5, Rps6-ps4, Rusc2, Sav1, Scn8a, Sema3c, Serpine1, Sgk1, Sh3bp4, Skil, Slc11a2, Slc13a3, Slc35c1, Slc35e4, Slc38a1, Slc39a4, Slc66a1, Spire2, Spon2, Sprr1a, Srgn, Srrm4, Srxn1,
St3gal4, Susd6, Synpo, Taf1d, Tes, Tgm2, Thbd, Tle3, Tm4sf4, Tmem65, Tmem82, Tmem86a, Tmsb10, Tnfrsf12a, Trim8, Tuba1a, Tuba1b, Tubb5, Tubb6, Uap1l1, Ucp2, Zbtb18, Zbtb7c, Zfas1, Zyx

Down-regulated or lower (250):
Lipg, Cc2d2a, Slc7a4, Nat8f1, Vma21, Zfp763, Hdhd5, Siae, Lyplal1, Hemk1, Ift70b, Zfp94, Cib2, Msrb2, Pdss2, Slc46a1, Ergic3, Mup9, Mtx3, Cyp2d40, Srd5a1, Arhgap42, Lmbrd2, Naxe, Ppp4r1l-ps,
Dock8, Zfp467, Mtrf1, Sorl1, Slc9d1, Dbt, Nudt16, Arb2a, S100a1, Tbc1d32, Haus5, Rsrc1, Trappc9, Snrnp25, Ormdl1, Slc2a8, Zfp953, Agmo, Mospd2, AC149090.1, Paox, Mup-ps13, Sned1, Surf1, Tbc1d7,
Bivm, Nubpl, Ncald, Zer1, Elp4, Mrps15, Tpgs2, Slc25a21, Abhd3, Slc16a11, Cnmd, Prkdc, Phkb, Scd1, Syt3, Mup16, P2rx3, Mrm2, Asah2, Copg2, Glrx2, Echdc1, Spc24, Cdadc1, Cog4,
Fam149a, Tmem35b, Gfm2, Lrpap1, Ddah1, Washc3, Rfng, Slc2a5, Acadsb, Pik3c3, BC026585, Wdr35, Tsc2, Scrn2, Taco1, Ifit3b, Dnajc28, Pigg, Ccdc91, Ifit3, Mup-ps1, Antkmt, Magix, Fggy, Pdp2,
Cd99l2, Mrps27, P2ry4, Cep19, Zc4h2, Supt3, D3Ertd751e, Metap1d, Vps53, Bcs1l, Zfp759, Nphp1, Fars2, Ids, Umad1, Tmem126b, Papss2, Daglb, Cep250, Acss3, Dnajc4, Rgl3, Ldlr, Prr16, Agxt,
Dynlt3, Copz2, Metrn, Cby1, Slc6a12, Sytl4, Klhl17, Tmem9, Snrpn, Mup13, Lin7a, Pomt1, Cyp2j5, Rdm1, Acox3, Hars2, Guf1, Apmap, Tmem184a, Mmp19, Snx27, Ndufaf1, Dbp, Sat2, Iftap,
Rhobtb2, Thrb, Rbbp9, Zzef1, Mettl15, Lamtor4, 2610528J11Rik, Cfap36, Snap47, Abca2, Casd1, Mrpl44, Pigk, Tmlhe, Mup11, Mlh3, Rad51d, Parp1, Trmt2b, Mettl5, Madd, Tmco1, Snx32, Rpp40, Mmab,
Ift27, Hes6, Thap3, Ces3b, Ttc8, Wrn, Slc10a5, Nthl1, Cep20, Chic1, Uqcc1, Fn3k, Zcwpw1, Ccdc181, Fgd4, Acot1, Necab1, Mib2, Dusp19, Idi1-ps1, Adamts7, Btrc, Fan1, Tert, Ppox,
Nat1, Cdk5rap2, Cetn2, Ccdc157, Bdh2, Klhl22, Syt1, Gatb, Mipep, Smarca2, Tmx2, 5730455P16Rik, Zfp579, Mup-ps12, Apol9a, Aspa, Ndufaf7, Mrpl39, Nxpe2, Zfp354b, Mup10, Pabir2, Svip, Abcc6, Kptn,
Nfs1, Ago1, Tatdn3, Stx17, Lzts3, Ngef, Cecr2, Ubxn2b, Tmem86b, Srek1ip1, Fam168a, Slc22a30, Mup19, Gstt2, Mup-ps14, Cog5, B4gat1, Osgepl1, Fig4, Slc26a1, Fahd2a, Rdh11, Zfp108, Fer1l5, Adra1b

Gene list: Histone Acetyl-Tranferase Mof Metabolic GSE106369 1
Study: GSE106369
